BRG1 MCF-10A Knockdown GSE74716
Homo sapiens, Enrichr library RNA-Seq Disease Gene and Drug Signatures from GEO

Study: GSE74716
Set type: genes differentially expressed between conditions of a GEO RNA-seq study
Resource: http://www.ncbi.nlm.nih.gov/geo/

Up-regulated or higher (497):
AARS1, AC010970, ACACA, ACAT2, ACLY, ACO2, ACTB, ADAM15, ADGRL1, AHCY, AHCYL1, AK2, ALDOA, ALOX15B, ANP32B, ANXA11, AP2B1, AP2M1, AP2S1, APEH, APH1A, APRT, ARF1, ARF3, ARHGDIA,
ARPC1B, ASS1, ATF4, ATP1A1, ATP5F1A, ATP5F1B, ATP5F1C, ATP5MC2, ATP5MC3, ATP5MG, ATP5PB, ATP5PO, AUP1, AURKAIP1, BANF1, BOP1, BSG, BTF3, BTG1, C1QBP, C3, CA2, CALM3, CAPG, CAPN1,
CAPNS1, CASP14, CCAR2, CCT3, CCT4, CCT5, CCT7, CD9, CDC20, CDH1, CDH3, CDK16, CES2, CFL1, CHCHD2, CHD4, CHP1, CIAO2B, CKMT1A, CKMT1B, CLDN7, CLIC1, CLTB, CLUH, CMTM4,
CNDP2, CNOT12, COASY, COTL1, COX4I1, COX5A, COX5B, COX6A1, COX6B1, COX7C, COX8A, COXFA4, CS, CTSD, CXXC5, CYC1, CYFIP1, DAB2IP, DAG1, DBI, DCAF7, DCTPP1, DDB1, DDIT4, DDOST,
DDR1, DDX39B, DHCR24, DHCR7, DIAPH1, DLG5, DLST, DNAJA3, DNAJB1, ECI1, EEF1A1, EEF1B2, EEF1D, EEF1G, EEF2, EFEMP1, EFTUD2, EI24, EIF1, EIF3C, EIF3D, EIF3I, EIF3K, EIF3L, EIF4A1,
EIF4H, EIF5A, ELF3, EMP1, ENO1, EPHB4, EPS8L2, ESRP1, ESRRA, ETNK2, EZR, F11R, FASN, FAU, FBL, FDFT1, FDPS, FGFBP1, FKBP4, FUS, FXYD3, FXYD5, GIPC1, GNB2, GOT1,
GOT2, GPC1, GPI, GPX1, GPX4, GSTP1, GUK1, H2AZ1, HDGF, HINT1, HK1, HMGCS1, HMGN2, HNRNPC, HNRNPL, HSD11B2, HSP90AB1, HSPA1A, HSPA1B, HSPA8, HSPB1, HUWE1, ID1, ID3, IDH3B,
ILF2, ILF3, IMPDH1, IMPDH2, INSIG1, IRAK1, ITPK1, ITPR3, JPT1, JUP, KARS1, KCNIP3, KCNK5, KDELR1, KIF1C, KIF22, KLF13, KRT14, KRT15, KRT18, KRT5, KRT6A, KRT7, KRT8, KRT81,
LARP1, LASP1, LDHA, LITAF, LLGL2, LMAN2, LMNA, LMNB2, LONP1, LRP5, LRRC59, LRRK1, LSR, LSS, LY6E, MACROH2A1, MAF1, MALL, MARS1, MAZ, MCM7, MDH1, MDH2, MFN2, MIF,
MKNK2, MLEC, MRFAP1, MRPL12, MRPL37, MRPS27, MRPS34, MSN, MTA2, MTHFD1, MUC1, MVD, MYC, MYO18A, NBL1, NCAPD2, NDUFAB1, NDUFB9, NDUFV1, NFIC, NHERF1, NHP2, NHSL3, NME1, NME2,
NOC2L, NOP53, NPLOC4, NRP2, NUP210, OAZ1, OGDH, OSBPL5, P3H2, PA2G4, PABPC1, PARK7, PC, PCBP1, PCBP2, PCDH1, PDXK, PEBP1, PES1, PFKP, PFN1, PGAM1, PGK1, PGM1, PHB1,
PHB2, PIEZO1, PIM3, PINK1, PITX1, PKM, PKP3, PLK1, POLD2, POLDIP3, POLR2E, PPARGC1B, PPIA, PPIB, PPL, PPP1CA, PPP1R14B, PPP2R1A, PPP5C, PRDX1, PRDX2, PRDX5, PRDX6, PRELID1, PRMT1,
PROM2, PRPF8, PRRC2A, PRRC2B, PSMA6, PSMA7, PSMD2, PSMD3, PSMD8, PTBP1, PTGES, PTGES3, PTMA, PTPA, PTPRF, PUF60, PYGB, QARS, RAB1B, RACK1, RAN, RARG, RCC1, RCC2, RHOC,
RNPS1, RP11-572P18, RPL10, RPL10A, RPL11, RPL12, RPL13, RPL13A, RPL14, RPL15, RPL17, RPL18, RPL18A, RPL19, RPL21, RPL24, RPL27, RPL27A, RPL29, RPL3, RPL30, RPL32, RPL35, RPL35A, RPL36,
RPL37, RPL37A, RPL38, RPL39, RPL4, RPL41, RPL7A, RPL8, RPL9P8, RPLP0, RPLP1, RPLP2, RPN1, RPS10, RPS11, RPS12, RPS13, RPS14, RPS15, RPS15A, RPS16, RPS17, RPS18, RPS19, RPS2,
RPS20, RPS21, RPS23, RPS25, RPS26, RPS27A, RPS28, RPS29, RPS2P5, RPS3, RPS3A, RPS4X, RPS5, RPS6, RPS6KA1, RPS7, RPS8, RPS9, RUVBL2, S100A10, S100A14, S100A16, S100A2, S100P, SAE1,
SAPCD2, SCD, SCNN1A, SCNN1G, SDHA, SDHB, SEC14L1, SEMA4B, SERPINA3, SF3B2, SF3B3, SFN, SH3PXD2A, SHMT2, SLC16A3, SLC1A5, SLC25A1, SLC25A3, SLC25A39, SLC25A5, SLC25A6, SLC3A2, SLC66A2, SLC7A5, SMARCD2,
SND1, SNRNP200, SNRPB, SNRPD2, SPINT2, SREBF1, SREBF2, SSRP1, ST14, ST3GAL4, STARD7, STAT3, STIP1, STMN1, STOML2, SUCLG1, SYT8, TACC2, TAGLN2, TALDO1, TCOF1, TECR, TFCP2L1, TKT, TLE5,
TMBIM1, TMED9, TMSB10, TMT1A, TOMM22, TOMM40, TPI1, TRAF7, TRAP1, TRIM28, TRIM29, TSC22D3, TSPO, TTLL12, TUBA1B, TUBA1C, TUBB, TUBB4B, TUFM, TXNDC5, U2AF2, UBA1, UBA52, UBC, UNC5B,
UPF1, UPP1, UQCRC1, UQCRC2, UQCRFS1, UQCRH, UQCRQ, USP5, VARS1, VASP, VCP, VDAC1, VDAC3, WASF2, WFDC2, XRCC6, YARS1, YBX1, YWHAE, ZBTB7B, ZNF10, ZNF395

Down-regulated or lower (494):
ABCE1, ABHD2, ABLIM3, AC013461, AC090094, ACSL3, ACSL4, ACTG1, ACTR2, ACTR3, ADAM10, ADAM9, AFF4, AGPS, AHCTF1, AHNAK, AKAP12, AKAP9, AKR1B1, AKR1C1, AKR1C2, ALCAM, ALDH1A3, AMD1, AMIGO2,
ANGPTL4, ANLN, ANP32E, ANPEP, ANXA1, ANXA2, ANXA5, AOX1, APLP2, APP, ARCN1, AREG, ARF4, ARFGEF1, ARHGAP29, ARHGAP5, ARL6IP1, ARPP19, ASAH1, ASCC3, ASPH, ASPM, ATAD2, ATL3, ATM,
ATP13A3, ATP2B1, ATRX, AXL, B2M, B3GNT5, BBX, BCLAF1, BIRC6, BLTP1, BNIP3, BNIP3L, BOD1L1, BPNT2, BZW1, CAB39, CALD1, CALM2, CALU, CAND1, CANX, CAPN2, CAPZA1, CAPZA2, CAST,
CAV1, CAV2, CBX3, CCAR1, CCDC80, CCDC88A, CCN2, CCND1, CCNG1, CCT8, CD109, CD164, CD24, CD46, CD59, CDC27, CDC42EP3, CDC50A, CDH13, CDK1, CDK6, CENPF, CHD9, CKAP5, CLASP1,
CLCN3, CLIC4, CLINT1, CLMP, CLTC, CMPK1, COL12A1, COL4A2, COL7A1, COL8A1, COPB1, COPB2, COPS2, CPA4, CPD, CRIM1, CSDE1, CSE1L, CTNNB1, CTSB, CUL4B, CYCS, CYP1B1, DCBLD2, DCN,
DDX1, DDX17, DDX21, DDX3X, DDX5, DEK, DHX15, DKK1, DLD, DNAJA1, DNAJC10, DNM1L, DOCK5, DSC2, DSG2, DST, DYNC1LI2, ECT2, EFNB2, EFR3A, EIF1AX, EIF3A, EIF3E, EIF4A2, EIF4E,
EIF4G2, EIF5, EIF5B, ELK3, ELL2, ENAH, EPRS1, EPS8, ERBIN, ERRFI1, ETF1, EXOC5, F3, FAM91A1, FAR1, FAT1, FBLN1, FBN1, FERMT2, FHL2, FKBP5, FLNA, FLNB, FNDC3B, FRMD6,
FSTL1, FTH1, FTL, FXR1, FZD6, G3BP1, G3BP2, GALNT1, GARS1, GBE1, GLIPR1, GLS, GLUL, GMFB, GNG12, GNL3, GOLGA4, GOLGA8A, GOLGB1, GPRC5A, HAS2, HAUS6, HECTD1, HERC4, HIF1A,
HIPK2, HMGB1, HNRNPA1, HNRNPA2B1, HNRNPA3, HNRNPDL, HNRNPH1, HNRNPR, HNRNPU, HPGD, HSP90AA1, HSP90B1, HSPA4, HSPA5, HSPD1, HSPH1, HTRA1, IBTK, IGFBP3, IL6ST, IPO7, IQGAP1, ITGA3, ITGA5, ITGA6,
ITGAV, ITGB1, ITGB4, ITGB6, ITGB8, KIF20B, KIF5B, KLF6, KRT10, KRT17, KRT6B, KTN1, KYNU, LAMA3, LAMA4, LAMB1, LAMB3, LAMC1, LAMC2, LAMP2, LAPTM4A, LARS1, LDHB, LENG8, LMAN1,
LOX, LRP1, LRPPRC, LRRFIP1, LTBP1, LUC7L3, MAP4K4, MAPK6, MAT2A, MATR3, MBNL1, MCL1, MDM2, MET, METAP2, MFGE8, MGST1, MME, MMP2, MOB1A, MORF4L1, MORF4L2, MT-ATP6, MT-CO1, MT-CO3,
MT-CYB, MT-ND1, MT-ND2, MT-ND4, MT-ND4L, MT-ND5, MT-ND6, MT2A, MTATP6P1, MTDH, MTPN, MTREX, MTRNR2L1, MTRNR2L12, MTRNR2L8, MYH9, MYL6, MYO1B, MYOF, NAA15, NAA50, NACA, NAMPT, NAP1L1, NARS1,
NBN, NCKAP1, NDRG1, NEDD4, NEK7, NIBAN2, NKTR, NOP58, NPM1, NQO1, NRIP1, NRP1, NT5E, NUCKS1, NUCLEOLIN, NUFIP2, OGA, OGT, OLAH, OPA1, OSBPL8, OSBPL9, PALM2AKAP2, PAM, PANK3,
PAPOLA, PCM1, PDCD6IP, PDLIM5, PDS5A, PERP, PHIP, PHLDA1, PICALM, PIK3C2A, PIK3R1, PLEC, PLOD1, PLOD2, PLS3, PMEPA1, PNISR, PNN, PON2, PPIG, PPP1CB, PRELID3B, PRKAR1A, PRP4K, PRPF40A,
PRRC2C, PSAP, PSCA, PTGS1, PTPN11, PXDN, RAB1A, RAD21, RAD50, RANBP2, RARRES1, RBM25, RBM39, RBPJ, RCN1, RDX, RECQL, REEP3, RHOA, RIF1, RND3, ROCK1, ROCK2, ROS1, RPL7,
RPS6KA2, RRM2B, S100A6, S1PR3, SACK1A, SACS, SAMD9, SBF2, SCAF11, SCARB2, SCOC, SDCBP, SEC23A, SEC62, SEMA3C, SERBP1, SERINC1, SERPINB5, SERPINE1, SERPINE2, SETD7, SF3B1, SKIC3, SKP1, SLC20A1,
SLC25A36, SLC26A2, SLC30A9, SLC38A1, SLC38A2, SLC6A15, SLC7A11, SLK, SLTM, SMAD5, SMARCA4, SMARCA5, SMC2, SMC3, SMC4, SMCHD1, SMG1, SPCS3, SPDL1, SPOCK1, SREK1, SRGN, SRP9, SRSF11, SRSF5,
SSB, STAG2, STC2, STT3B, SUPT16H, SYNCRIP, TACC1, TAF1D, TAOK1, TAX1BP1, TBL1XR1, TEAD1, TFRC, TGFBI, TGFBR2, TGM2, THBS1, THOC2, TIMP1, TIMP2, TM9SF3, TMED5, TMEM123, TMOD3, TMSB4X,
TMTC1, TMX3, TNPO1, TNS4, TOP2A, TOP2B, TPM1, TPM4, TPR, TRAM1, TRIP12, TTC3, TWF1, TXNIP, TXNRD1, U2SURP, UBA6, UBE2V2, UBXN4, UGP2, UHMK1, UQCRB, USO1, USP34, USP9X,
UTRN, VCAN, VCL, VGLL3, VIM, VPS13C, WASHC4, XPO1, YAP1, YES1, YME1L1, YTHDF3, ZBTB38, ZC3H11A, ZC3H13, ZC3H15, ZNF146, ZNF638, ZRANB2
